Gene list: BRD-K88573743_A443654_SKBR3_3_h_0.04_um
Species: Homo sapiens
Database: Harmonizome dataset LINCS L1000 CMAP Signatures of Differentially Expressed Genes for Small Molecules
Set type: small molecule perturbation
Association: gene-small molecule associations by differential expression of gene following small molecule perturbation
Measurement: gene expression by L1000 assay

Increased expression (49):
SDC2, NAV2, MT1F, ECM2, 1060P11.3, TOB1, AQP9, BHMT2, C5AR1, MT1H, RBP4, GPNMB, A2M, CDKN1B, CDH1, IL17RB, MSRA, TMT1A, ANXA4, PTX3, ANKRD10, ICMT, RSRP1, DYSF, VCAM1,
FN1, MT1E, IRS2, RGS5, GAS1, CRABP1, PRDX2, ALB, NR1H2, MAFB, SFRP1, MT2A, FABP4, HNRNPD, PCBP2, ALDH4A1, VEGFA, BCL6, SAMD4A, UGCG, ID2, KHDC4, PLOD2, GCH1

Decreased expression (24):
CCNA2, CASP10, DKK3, RAE1, ELF3, CLCA4, MALL, AMIGO2, FXYD5, LCN2, JADE2, ADAM28, TBP, PFKP, NIBAN1, PMM2, PTHLH, COG2, CEACAM7, CEACAM6, TUBB6, JCHAIN, SRI, PTGS2
